HLA-DOA
Homo sapiens, Harmonizome dataset LINCS L1000 CMAP CRISPR Knockout Consensus Signatures

major histocompatibility complex, class II, DO alpha. HLA-DOA belongs to the HLA class II alpha chain paralogues. HLA-DOA forms a heterodimer with HLA-DOB. The heterodimer, HLA-DO, is found in lysosomes in B cells and regulates HLA-DM-mediated peptide loading on MHC class II molecules. In comparison with classical HLA class II molecules, this gene exhibits very little sequence variation, especially at the protein level. [provided by RefSeq, Jul 2008] (NCBI Entrez Gene Database, 3111)

Link: https://ncbi.nlm.nih.gov/gene/3111
Set type: gene perturbation
Association: gene-gene associations by differential expression of gene A following perturbation of gene B
Measurement: gene expression by L1000 assay

Increased expression (250):
BMP4, SRC, SLC5A6, SSBP2, SPRY2, SPRED2, A2M, METRN, NES, DPYD, TCTA, PBX3, PNMA2, SPARC, SORBS1, ZIC1, AGT, IGFBP6, GLUL, CD200, S100A7, AKT3, CHI3L2, SLC4A4, SORBS2,
HLA-DQA1, ARID4A, CDC20, CHI3L1, BEX1, PLN, RGS5, AKAP12, TNC, PDZRN3, DIPK1A, ISL1, RARRES1, PLA2G2A, TGM2, FMO2, TSPAN7, TIMP3, ADH1C, ARMCX1, FXYD1, PLPP3, IKBKE, MGP, ACOX2,
CLIP3, ATP1A2, NDRG2, CNN1, WDR7, BCL2, MEIS2, PTN, ENO2, ADORA2B, ADH1B, ITGA4, MYH11, SERPINF1, SERPINA3, FXYD6, KCNMB1, LGR5, ALDH1A2, FABP7, ARHGAP32, NCAM1, LPXN, DZIP1, CHP1,
SRPX, CDH2, FAIM2, ALDH3A1, B4GALT6, HPGD, SNX7, XPO7, PDLIM3, SFRP1, ALDH1A3, SFRP4, ACTG2, PLAT, NR2F1, STK26, OLFM4, TMEM255A, RGCC, RCAN2, MYB, ZEB1, DPYSL2, LRP1, OXA1L,
HSD17B6, RAB27A, OGN, DET1, SHOX2, PHACTR1, LGALS13, SOX11, PACSIN2, CD177, SYT11, CNN3, FCGBP, NFASC, LAMA4, FABP5, GYPC, IDH2, GNA13, SERPINB3, ANXA6, PLP1, CRABP2, PHLDA1, SV2A,
PCOLCE2, SLC2A10, LMOD1, COCH, HNMT, DCHS1, HACD1, TMEM176A, CCL15, PLSCR4, SALL2, DLEU1, KRT13, PAMR1, ARHGEF9, NCAN, ADAMTS5, PTPRD, CLCA4, PDE4DIP, PER2, UCHL1, SPRY1, NRCAM, TCEAL2,
CA14, CES1, CELF2, NOP53, EYA1, S100B, MAP2K6, NID1, CEP15, TIE1, EDNRB, TUBB2B, ATP1A1, ANG, ADGRA2, HEY1, TYRP1, HILPDA, ID4, CDH3, TMEM47, GSTT1, RPS4Y1, ANK2, SLC2A3,
STK38L, DNAJB4, CDO1, SERPINB4, FHOD3, SPTBN1, EHBP1, SPRR3, ADGRL2, SALL1, CTSH, ARHGDIB, DENND2B, GPX2, GSDME, FAR2, BAMBI, MLEC, SCG5, KIFAP3, ERBB4, TMEM35A, ZBTB18, SOX10, PMP22,
DES, COLEC12, CEMIP, PRKCA, IGFBP4, COL3A1, APOC2, NELL1, PCOLCE, CASQ2, PDGFRA, FOS, NEBL, FMO5, PSMD3, NMB, CHRNA3, MAGI2, ZDHHC6, KLF9, ANP32E, MAOB, GBE1, ANGPT1, GLOD4,
GPR183, RAPSN, CERS6, ENPP2, EFEMP1, GPC4, AOX1, MTHFD1, ZNF22, PADI2, PRMT1, TPX2, CASC3, COL14A1, CD74, MAB21L1, ACSL5, AGPAT5, LDB2, MME, DHRS3, RPA2, KHDRBS3, TLK2, ELMO1

Decreased expression (249):
STXBP2, ASS1, ANXA3, CHAC1, HSPB1, CA2, KRT7, GSTM3, SLC38A1, TUFT1, TOB1, MAGEA3, SKAP2, KRT17, AMIGO2, SLC31A2, SCGB2A2, SCGB1D2, ASNS, TFRC, PERP, DSP, ARHGAP29, ALAS2, HBD,
NOTCH2NLA, TSPAN13, CD40, F2RL1, MICAL2, RHOF, GSTM2, NFATC3, MAP7, LYZ, CD55, HECA, NXN, VNN1, BANK1, SLPI, IL18, EZR, CLDN1, MECOM, SLC30A1, FGFR2, TXNIP, FCGR3B, S100P,
PRDX2, SPINT2, HBB, LY75, EPCAM, GSTM1, MAGEA1, ZNF721, SDC4, PLAAT3, CASP8, ZNF160, PRSS21, NNMT, SGK1, ALOX5, DEFA4, TPD52L1, CXCL14, ITK, WWC1, RAB11FIP1, ABCG1, UPK1B, CTSV,
PLAU, NDE1, VAMP8, PPBP, MAGEA12, SEL1L3, GOLM1, S100A12, PRKCZ, TNFSF10, HCRT, EVI2A, CASP4, NPY1R, FTH1, NPTX1, RUNX3, CXADR, KLK5, SH3YL1, AHSP, HSPA6, CITED2, CCL8, MORC4,
GNA11, E2F3, ATP8B1, OSBPL10, FOLR1, UCP2, TGFB1, S100A8, PTK2, ZNF91, DHRS2, AQP3, TAP1, CRK, DYNLT1, ACSL1, IL32, PIP4K2C, CNIH4, ARNT2, SLC20A1, CTSC, TMEM134, CASP2, IKZF1,
TIMM22, VCAM1, H2BC5, GAS6, KLF6, MXD4, CRISP3, CLIC3, IL10RA, RRAGA, PF4, C2CD2, GNLY, CDCA4, MAGEB2, HAUS2, CHN1, TAOK1, YIPF3, MAP1LC3B, KRT8, DLX2, PPP3CA, SLC38A2, NINJ2,
SEC62, LAMA5, GZMA, SCNN1A, HSD17B2, SLC1A1, RASA4, LIMS1, SQSTM1, S100A9, CALML5, BTBD3, MUC16, ADGRG6, PSAT1, FBXW12, PDGFC, CDKN1C, TOP6BL, SOX4, WSB1, BRD4, PRSS3, TUBA4A, SLC6A8,
ADIRF, RBM47, STK17A, CCDC92, ZNF83, WIPI1, TMT1A, MNDA, CXCL9, VPS28, PGLS, ERGIC2, ADAT1, KRT10, SIK1, S100A11, ZNF117, CAV2, JUP, AKR1C3, CLC, BPGM, ZYX, YPEL5, STC2,
HSPA1A, SCAF11, COMMD3, KLK7, HOPX, ARG1, BCL2L1, KRT18, MET, LGR4, TPBG, HSPB8, TACSTD2, HOXC6, ZNF611, PIK3CA, HMOX1, TAX1BP3, HTATIP2, NUAK1, SDC1, H2AC6, CLTA, WTAP, DEGS1,
PIK3C2B, BBLN, PAEP, TCIM, FKBP14, ANXA1, PLEKHM1, ELF4, ITGA6, KLRB1, KLF13, HOXB7, TFAP2C, ZMAT3, SLC4A1, SELENOP, APLP2, GLTP, RAP1GAP2, SNAP23, UBE2B, SYNGR2, SKIC2, BAD
